# Bimatoprost_SNU-423

Organism: Homo sapiens
Source: Harmonizome dataset Tahoe Therapeutics Tahoe 100M Perturbation Atlas
Set type: drug perturbation
Association: gene-drug perturbation associations by differential expression of gene following drug perturbation
Measurement: gene expression by RNA-seq

Bimatoprost perturbation in SNU-423 cell line (Tahoe Therapeutics)

Increased expression (100):
- SOD2 (superoxide dismutase 2)
- AKAP12 (A-kinase anchoring protein 12)
- NAMPT (nicotinamide phosphoribosyltransferase)
- MT2A (metallothionein 2A)
- BICC1 (BicC family RNA binding protein 1)
- DCBLD2 (discoidin, CUB and LCCL domain containing 2)
- MSN (moesin)
- FN1 (fibronectin 1)
- ATP2B1 (ATPase plasma membrane Ca2+ transporting 1)
- HIVEP2 (HIVEP zinc finger 2)
- STC1 (stanniocalcin 1)
- SDC4 (syndecan 4)
- FKBP5 (FKBP prolyl isomerase 5)
- RPS12 (ribosomal protein S12)
- EEF1A1 (eukaryotic translation elongation factor 1 alpha 1)
- ZBTB38 (zinc finger and BTB domain containing 38)
- HIF1A (hypoxia inducible factor 1 subunit alpha)
- CTNNB1 (catenin beta 1)
- TBC1D8 (TBC1 domain family member 8)
- PHLDB2 (pleckstrin homology like domain family B member 2)
- BASP1 (brain abundant membrane attached signal protein 1)
- SERPINE1 (serpin family E member 1)
- LDHA (lactate dehydrogenase A)
- KYNU (kynureninase)
- PPFIBP1 (PPFIB scaffold protein 1)
- ZSWIM6 (zinc finger SWIM-type containing 6)
- INHBA (inhibin subunit beta A)
- SIPA1L1 (signal induced proliferation associated 1 like 1)
- AHR (aryl hydrocarbon receptor)
- ERRFI1 (ERBB receptor feedback inhibitor 1)
- MCL1 (MCL1 apoptosis regulator, BCL2 family member)
- NPM1 (nucleophosmin 1)
- MYH9 (myosin heavy chain 9)
- IGFN1 (immunoglobulin like and fibronectin type III domain containing 1)
- ZNF608 (zinc finger protein 608)
- DUSP5 (dual specificity phosphatase 5)
- TOP1 (DNA topoisomerase I)
- JAK2 (Janus kinase 2)
- VCL (vinculin)
- ARID5B (AT-rich interaction domain 5B)
- HMGA2 (high mobility group AT-hook 2)
- HSP90AA1 (heat shock protein 90 alpha family class A member 1)
- HSP90AB1 (heat shock protein 90 alpha family class B member 1)
- NR3C1 (nuclear receptor subfamily 3 group C member 1)
- RPLP0 (ribosomal protein lateral stalk subunit P0)
- ITGA2 (integrin subunit alpha 2)
- AKAP13 (A-kinase anchoring protein 13)
- MT1X (metallothionein 1X)
- TGM2 (transglutaminase 2)
- KLF6 (KLF transcription factor 6)
- PALM2AKAP2 (PALM2 and AKAP2 fusion)
- APP (amyloid beta precursor protein)
- B2M (beta-2-microglobulin)
- NAV2 (neuron navigator 2)
- TUT7 (terminal uridylyl transferase 7)
- HS2ST1 (heparan sulfate 2-O-sulfotransferase 1)
- VMP1 (vacuole membrane protein 1)
- MBNL1 (muscleblind like splicing regulator 1)
- ANKRD1 (ankyrin repeat domain 1)
- PITPNC1 (phosphatidylinositol transfer protein cytoplasmic 1)
- TFPI (tissue factor pathway inhibitor)
- CTSA (cathepsin A)
- CTNND1 (catenin delta 1)
- DCBLD1 (discoidin, CUB and LCCL domain containing 1)
- WWTR1 (WW domain containing transcription regulator 1)
- SET (SET nuclear proto-oncogene)
- LAMC1 (laminin subunit gamma 1)
- HNRNPH1 (heterogeneous nuclear ribonucleoprotein H1)
- DNAJC5 (DnaJ heat shock protein family (Hsp40) member C5)
- ASPH (aspartate beta-hydroxylase)
- USP9X (ubiquitin specific peptidase 9 X-linked)
- RPS3 (ribosomal protein S3)
- CEMIP (cell migration inducing hyaluronidase 1)
- MYL6 (myosin light chain 6)
- CD59 (CD59 molecule (CD59 blood group))
- TPM3 (tropomyosin 3)
- RPL7 (ribosomal protein L7)
- PCBP3 (poly(rC) binding protein 3)
- ENO1 (enolase 1)
- NRP1 (neuropilin 1)
- ACSL1 (acyl-CoA synthetase long chain family member 1)
- RPL9 (ribosomal protein L9)
- HIPK2 (homeodomain interacting protein kinase 2)
- EZR (ezrin)
- EEF2 (eukaryotic translation elongation factor 2)
- SAA2 (serum amyloid A2)
- PDLIM5 (PDZ and LIM domain 5)
- TM4SF1 (transmembrane 4 L six family member 1)
- PABPC1 (poly(A) binding protein cytoplasmic 1)
- ETS1 (ETS proto-oncogene 1, transcription factor)
- NCOA3 (nuclear receptor coactivator 3)
- PDE4D (phosphodiesterase 4D)
- TOP2A (DNA topoisomerase II alpha)
- SLC4A7 (solute carrier family 4 member 7)
- PTPN12 (protein tyrosine phosphatase non-receptor type 12)
- RCL1 (RNA terminal phosphate cyclase like 1)
- DSCAM (DS cell adhesion molecule)
- CCNL1 (cyclin L1)
- NTN4 (netrin 4)
- MKI67 (marker of proliferation Ki-67)

Decreased expression (100):
FRMD4A, VIM, IGFBP3, PDE10A, MARCKS, CADM1, GAPDH, KCNMA1, TRIO, IQCJ-SCHIP1, GRIN2A, HSP90B1, UGCG, AGAP1, IER3, FTH1, HLA-B, NDRG1, FTL, FRMPD4, RAI14, HSPA5, CDH13, DLG1, SFRP1,
ABCA1, DST, TANC2, AFF3, COL6A3, ZMYND8, DIAPH2, SDK1, LRRFIP1, MMP12, ZNF292, RAB7A, RBMS3, VCAN, P4HA2, TGFBI, P4HB, CCBE1, SCD, AKT3, COL1A1, ADM, NAV1, PAPPA, ARFGAP3,
HILPDA, RBPJ, TMSB10, GNAS, ATRX, HLA-A, EGR1, NHS, NCKAP5, PTPRK, ZCCHC7, VEGFA, ZFP36L1, GOLGA4, SLC35F3, PHF21A, PLIN2, ZMIZ1, EGFR, TIMP2, MORF4L2, BNC2, MXI1, NPEPPS, BTG1,
AFF4, TENM2, MAP4, KIF13A, LRRC7, CITED2, IFIT3, KPNB1, BNIP3, RRBP1, SLC8A1, NRN1, AHNAK, GLIS3, ADAM12, CTSD, UBE2E2, WSB1, COL5A1, PFKFB4, GNB1, COL6A2, PKM, KDM5B, MAGI2
